Organism: Homo sapiens
Source: Enrichr library RummaGEO DrugPerturbations 2025
Set type: genes differentially expressed after treatment with a drug or compound
Resource: https://rummageo.com/

Up-regulated or higher (423):
FAM107B, JAM2, DPF3, METAP1D, KIAA0319L, TTLL3, HERPUD1, TBC1D3L, LRRK2, ADAM23, ADAMTS6, PPP3CA, WASF1, ZNF175, SETBP1, HRK, POM121, GXYLT2, SNX22, TMPRSS11E, SMAP1, FBN1, GLI3, JAML, REL,
RGS3, NAXD, SRSF3, PYHIN1, FOSB, PLEK, C2orf15, INHBE, TMX4, KCNN3, SLC41A2, ALPK1, GPM6A, MYO9A, GOLGA8A, SKOR1, ABCA5, FBP1, TESPA1, WDR74, SERPINI1, ITPR1, SSBP2, BMF, KLRC4-KLRK1,
FBXO11, SESN3, TRA2B, CLEC4A, SOAT2, ADA2, PCF11, MFGE8, DYNC2H1, IFRD1, FSIP1, SLC18B1, ENAM, SLC6A3, SEL1L3, ATM, CDHR3, HMGCS1, CHST15, BMP3, EIF4E3, SCN3A, AMMECR1, TMEM131, KIF13A,
MOB3B, RBM3, GPATCH8, RGS2, CHAMP1, PAQR6, DDIT3, SLC7A11, IKZF3, MOXD1, FAM13B, PCDHGB2, TCTN1, TMEM38A, SERPINF1, PDE1B, AIG1, IPCEF1, HGSNAT, ZNF841, NXT2, TMEM156, TBL1X, MBOAT2, CYB5R4,
FUT8, MAP1LC3B, PHACTR1, TRA2A, JCHAIN, SMIM14, FCGR2C, FCRL5, RTKN2, PKIG, GPR82, LGALS8, RCOR3, VCL, BMAL2, ARPC4-TTLL3, PM20D2, BTF3L4, KCNMA1, JAKMIP2, RAD9B, FCRL4, RPAIN, PTEN, ST6GAL1,
DGKA, TLL1, SGCB, PATJ, ZFP36L1, TMEM107, ZNF117, DENND5B, GAL3ST4, UBR5, CSF2RB, DSTYK, VNN2, PCBD2, PRL, GPR18, NIPAL2, POM121C, INTS6L, GZMA, SP140, CCNG2, RAB39B, PCDHGA6, POU2AF1,
SGMS1, ABCA1, CD180, PRKCB, HIVEP3, PRUNE2, EEPD1, SORBS2, PCDHA6, SNX9, ATXN2L, TCP11L2, CHPT1, CTRL, PPP1R15A, KMO, PIP5K1B, SLCO3A1, ADAM22, SYNJ2BP, HIF1A, RIMKLB, ALOX5AP, PTPN22, EIF1,
ZDHHC14, RAB30, FCRLB, MMAB, RAB26, CHL1, TPD52, LY86, RGS1, PGGT1B, EML6, UBAP2, RGS18, RHOBTB1, PNPLA7, KCNH8, ZNG1E, MYLIP, EPSTI1, MS4A1, GRAMD1C, FRY, PRCP, NCOA1, GRM1,
HERC6, FRMD4B, ERN1, KCNMB4, TC2N, GIT2, CLEC2D, CD79B, AK9, PRKD2, RNASE6, TLR10, BTG1, PLCB4, SRSF10, GLCCI1, HSPA5, PABPC1L, ZC3H12C, KCNA3, ZNF541, HADH, NELL2, NLGN4X, MEGF11,
NEIL1, AICDA, ERBIN, ABCB4, ZDHHC11, CENPU, STS, ISG20, SCAF4, KYNU, MCF2L2, GLIPR1, RNF144A, CYBB, WASHC4, CIPC, NT5E, KCNH1, CCDC112, ABCB1, IFT70B, PTPRR, ICA1, FOS, JAKMIP1,
PTGER4, MYO1E, TTC39C, RBM5, IRF8, SHOC2, ZNF521, GAPT, ARRDC3, DPH7, PLAC8, SAMD12, FAM194C, FCGBP, FAM111B, AFF3, SLC35D1, PKIA, AGA, SIK3, ZNG1C, LY9, KLF10, PHLPP1, ZDBF2,
JUN, CLNK, HNRNPD, PCGF5, FAM81A, ELL3, CCL3L1, PHC1, CCDC6, TLE1, SERTAD2, TLR7, VAX2, DYRK2, MTOR, ALCAM, BAZ2B, PRNP, GDAP1, TSC22D1, S1PR2, PRR29, SENP6, CEP135, SYT16,
CD69, FCRL1, DNAAF3, PDE2A, CPQ, RASGEF1B, RIPOR2, PRICKLE2, CLCN5, TCEAL8, RSAD2, TRIB2, ALDH1A1, SLC35E3, DUSP5, FAM3C, ZNF608, PICK1, DPYD, NUGGC, TLR1, ACAD11, PARP8, FCGR2B, MPPE1,
IPMK, WDR11, SCML4, ASPH, BAG1, PACSIN1, RALGPS2, EDEM1, AMY2B, C3orf52, TNFRSF17, KCNK10, GRIK3, YAE1, ELL2, DLX2, EGR2, GCSAM, HBB, PARP15, ZNF875, SLC4A8, ACKR4, DDX5, B4GALT1,
FYN, DYNC2LI1, BACH2, TSPAN13, SKAP1, CEP95, NUDT4, GNLY, CLEC17A, CD244, DNHD1, RNF122, DPEP2, ASB2, SRSF6, SYTL2, SYVN1, ARID5B, MS4A7, GABARAPL1, CNOT2, TXNIP, HTR3A, RUBCNL, PTPRD,
P2RY10, DNAJC5B, TTC17, MACC1, HDAC9, EPC1, MYLK3, CCL4L2, KHDRBS2, CCR9, CUX2, ZMYM5, NMT2, CD3E, BPTF, CHAC1, SLAMF1, NUAK2, TMEM131L, TRAPPC2, FRRS1, FBXO25, EGR1, RBFOX2, SCPEP1,
SCART1, ARL14EP, FGD5, RHOH, CYP2R1, TNFSF8, ZNF718, DNAH1, ZNF280D, MAT2A, TLR6, SLAMF6, CCDC50, LAMP5, PYROXD1, EIF2AK3, DAPP1, IL11RA, FGD4, CSMD1, CDH17, HHIP, BSN

Down-regulated or lower (819):
AAGAB, AASS, ABI2, ACER2, ACO1, ACSL1, ACTA2, ACTN1, ACVR2B, ADA, ADGRD1, AFF1, AFG2A, AGAP1, AGAP3, AHDC1, AHR, AJUBA, AKAP12, AKR1A1, AMOTL1, ANAPC1, ANKH, ANKRD27, ANKRD33B,
ANO9, ANXA6, AP1S3, AP3M2, APAF1, APLP2, APMAP, APOBEC3D, APOBEC3G, APOBEC3H, ARG2, ARHGAP9, ARHGEF3, ARID3A, ARL5B, ARMCX5, ARMCX5-GPRASP2, ARPP21, ARRB1, ASAP2, ASCC3, ASF1A, ASMTL, ASS1, ATAD2,
ATF7IP2, ATL3, ATP10A, ATP13A2, ATP13A3, ATP1B3, ATP2B4, ATP8B4, ATRNL1, ATXN3, AXIN2, B3GALNT1, B4GALT2, B4GALT5, B4GALT6, BAHCC1, BANK1, BCAR3, BCL2, BCORL1, BCR, BEND4, BID, BMP2K, BNIP3,
BRAF, BRD3, BRD7, BTG3, BUB1, BYSL, C5orf24, CACHD1, CALHM2, CALM1, CARD8, CASD1, CASP10, CASTOR2, CBR4, CCDC88A, CCL5, CCN2, CCNE2, CCNT1, CCP110, CCR7, CCSAP, CCT4, CCT5,
CCT7, CD164, CD72, CDK6, CEBPA, CELF1, CENPV, CENPW, CEP170, CEPT1, CERK, CERT1, CFH, CHD1L, CHORDC1, CHST11, CHST12, CIP2A, CLASP1, CLCN4, CLPB, CLTC, CLTCL1, CNKSR3, CNTLN,
COASY, COCH, COL19A1, COPG2, CORO1C, COX18, COX19, CPNE2, CPSF2, CREB1, CRISPLD1, CRNKL1, CRY1, CRYBG1, CRYBG3, CSPG4, CST7, CTNNA1, CTPS1, CTSB, CXCR2, CYFIP1, CYRIA, DAAM1, DAB2IP,
DAGLB, DARS1, DARS2, DCP2, DCTN4, DDHD2, DDIAS, DDX24, DENND5A, DEPDC1, DHRS11, DIP2B, DIS3L, DLGAP4, DMKN, DNAAF9, DNAJA1, DNAJC1, DNAJC13, DNMT3A, DNPH1, DOCK6, DOCK9, DRAXIN, DSCC1,
DSTN, DTNB, DUSP3, DUSP6, DUSP7, DYRK3, E2F8, ECE1, ECPAS, EEF1AKMT2, EFNA3, EFR3A, EGFL7, EIF4A2, EIF4E, ELMO2, ENO2, ENPP1, EPAS1, EPB41L2, EPHB3, ERFE, ERG, ERGIC2, ERI2,
ERMP1, ERO1B, ETNK1, EXO1, EXOC2, EXOC5, EXOSC3, EXOSC4, EXTL3, F12, F2R, FAM117B, FAM135A, FAM20B, FAN1, FARP2, FBXO22, FBXO45, FGFR1, FHIP2A, FKBP10, FKBP4, FLNB, FLT1, FLT3,
FMNL3, FOCAD, FOSL2, FOXP1, FRMPD1, FRYL, FYCO1, FYTTD1, G2E3, GALE, GALNT12, GALNT14, GALNT15, GALNT6, GAPVD1, GART, GAS2L3, GBA2, GBGT1, GBP4, GCN1, GDNF, GEMIN5, GFPT1, GIMAP2,
GIPC3, GLE1, GLYAT, GMDS, GMNN, GNA11, GNA15, GNAQ, GNB4, GNG2, GNPAT, GNPDA1, GOLGA8O, GOT2, GPAM, GPD1L, GPD2, GPN3, GPNMB, GPSM1, GPX7, GRAMD1B, GRAMD4, GRB10, GRM4,
GTF2E2, GTF3C3, GUCY1B1, GYPC, H1-3, HAAO, HDAC4, HEATR6, HIVEP1, HMGN5, HOMER2, HOOK3, HOXA13, HPS4, HPSE, HS3ST3B1, HS6ST1, HSD17B4, HSDL1, HSPA1B, HSPA8, HSPD1, HSPE1, HSPH1, HTATIP2,
HTR1F, IDH1, IFFO2, IFT172, IFT38, IGF2BP2, IGFBP2, IGFBP4, IGSF3, IL17RA, IL1B, IL2RG, IL7R, INPP4B, INPP5A, INPP5D, INTS13, INTS8, IPO11, IPO7, IQCC, IQGAP2, IRF1, IRF5, ISM1,
ISOC1, ITM2C, ITPKA, ITPRID2, IVD, IVNS1ABP, JADE3, JARID2, JCAD, JDP2, KANK3, KAT8, KATNA1, KAZALD1, KBTBD11, KCNJ2, KCTD12, KDELR2, KDM1A, KDM5B, KIAA0513, KIF13B, KIF1B, KIF20B, KIF24,
KLHL21, KLHL23, KLHL28, KLHL36, KLHL6, KTN1, LAMC1, LDLR, LDLRAD3, LEF1, LEPROTL1, LGR5, LIMS1, LIN7C, LMAN1, LOC102724560, LPAR6, LPIN2, LRFN2, LRIG1, LRP5, LRPPRC, LRRC20, LRRC8B, LRRFIP1,
LTA, LUZP1, LY6E, MACROD1, MAGI3, MAML2, MAN1C1, MAN2A1, MANEA, MAP3K20, MAP3K5, MAP4K2, MAP7, MAPK14, MARCHF3, MAST2, MBOAT1, MCM10, MCOLN2, MCTP2, MCU, MDK, MED11, MEGF9, METAP1,
METRN, MEX3A, MGMT, MIB1, MLH3, MLLT11, MMP17, MORC3, MPEG1, MRC2, MRPS14, MRPS18C, MRPS5, MSH6, MT1G, MTAP, MTERF3, MTF2, MTFR1L, MTM1, MXRA7, MYCBP2, MYH10, NADK2, NCAPG,
NCBP1, NCOR1, NCS1, NDFIP1, NDRG1, NDRG3, NDUFS4, NECTIN2, NEK7, NEK9, NEU3, NEURL1B, NFIX, NFKB1, NFS1, NGFR, NIBAN2, NLN, NLRC5, NLRP3, NME4, NOAZFP, NOP10, NOTCH2, NOTUM,
NPPC, NPR2, NPTX1, NQO1, NSF, NTHL1, NUP155, NUP188, NUP43, NUP93, NXN, OAF, OAS2, OCRL, OPRL1, P3H4, P4HA1, P4HA2, P4HTM, PAICS, PALS2, PARP12, PARP14, PBDC1, PBK,
PCGF3, PCNX1, PDE4D, PDE6G, PDE9A, PDGFA, PDGFRB, PDIA5, PELI2, PEX5, PFKFB4, PFKM, PGM2, PHF6, PHTF1, PIGK, PIGU, PIK3C2A, PIKFYVE, PITPNC1, PITRM1, PKN3, PKP4, PLAUR, PLCG1,
PLCH1, PLEKHG1, PLEKHG3, PLIN2, PLPP6, PLXND1, PNMA8A, PNMA8B, POGLUT3, POLR1A, POLR3G, POMC, POMK, PPA2, PPARA, PPFIBP1, PPIE, PPIG, PPM1A, PPM1F, PPP2CB, PPP2R1B, PPY, PRDX1, PREPL,
PRKAA1, PRKCI, PRKX, PROC, PRPF38B, PRXL2A, PSMA6, PSMB5, PSMC1, PSMD2, PSMD5, PTER, PTGER1, PTGR2, PTK2, PTPN4, PTPRE, PTPRJ, PTTG1, PUS7, PWWP3A, PXDN, PXK, QKI, RAB15,
RAB3D, RAB4A, RAB8B, RAD54L2, RAG1, RAG2, RALA, RALB, RAP1GAP2, RAPGEF5, RASD1, RBPJ, RC3H2, RCAN1, RCAN2, RCN1, RCOR1, RCOR2, RDX, RFC3, RGS10, RGS12, RHOBTB3, RHOC, RHOT1,
RHOU, RIMS3, RIN3, RIOX2, RLIM, RNF14, RNF145, RNF152, RNPEP, ROPN1L, RPE, RPP25, RPS27L, RREB1, RSBN1, RSPRY1, RTN4IP1, RUNX1, RUNX3, RUSF1, RYK, S100A10, SACS, SCAI, SCARB2,
SCCPDH, SCD, SCLY, SCN1B, SCO1, SDE2, SEC22B, SELENOW, SEMA6D, SENP5, SERPINB6, SERPINB9, SESN1, SETD7, SF3B3, SFT2D1, SGK3, SH3BP2, SH3BP4, SH3BP5, SHCBP1, SHF, SHPRH, SIMC1, SKAP2,
SKIDA1, SLAIN1, SLC12A7, SLC25A15, SLC25A21, SLC25A30, SLC27A3, SLC29A1, SLC34A2, SLC35G1, SLC39A10, SLC4A7, SLC5A3, SLCO4A1, SLFN11, SLFN5, SLMAP, SMAD5, SMAD6, SMAGP, SMARCA2, SMG8, SMIM3, SMURF1, SNAPC1,
SNAPC3, SNN, SNRNP27, SNRNP48, SNTB2, SNX2, SNX27, SOAT1, SOCS2, SOCS4, SOCS6, SORD, SPART, SPECC1L, SPINT2, SPRY4, SPSB1, SPTBN2, SPTLC2, SQOR, SRGAP2, SRPK1, SRRD, STAMBPL1, STAT5A,
STIP1, STK24, STMN3, STT3A, STT3B, STX3, STX6, STXBP1, STYXL1, SUCLA2, SUPT20H, SUPT3H, SUV39H2, SYNE3, TALDO1, TBC1D15, TBC1D2B, TBC1D31, TBC1D5, TBC1D8, TCEAL1, TCF12, TCF7L2, TCOF1, TEC,
TEX30, TGFB1I1, TGFBI, THAP2, THBS4, THOC3, THRA, THYN1, TIAM2, TIE1, TIMM50, TJP2, TM6SF1, TM7SF3, TMEM181, TMEM35B, TMEM68, TMTC3, TNF, TNFRSF1A, TNFRSF1B, TNFSF12, TNFSF4, TNPO1, TNRC6C,
TOMM40L, TOMM5, TP53I11, TPST2, TRAF3IP2, TRAM2, TRAP1, TRARG1, TRIM13, TRIM2, TRIM59, TRIP12, TRIP13, TRUB1, TTC21B, TTC38, TTLL4, TUBA4A, TUBA8, TUBB6, TUBGCP3, TULP4, UAP1, UAP1L1, UBASH3B,
UBXN10, UCK2, UGT3A2, UQCC2, UQCRC1, USP18, USP2, USP24, USP32, USP4, USP48, UXS1, UXT, VANGL1, VAT1, VAV3, VDAC3, VSIG10, WDHD1, WDR47, WDR76, WDR89, WLS, WSB2, XBP1,
XKR7, XPO4, XPO5, YEATS2, YES1, YIPF4, YOD1, YTHDC2, ZBTB10, ZBTB25, ZBTB41, ZEB1, ZFAND6, ZFHX3, ZFP14, ZFYVE9, ZMAT3, ZMYM2, ZMYND11, ZNF121, ZNF197, ZNF281, ZNF33A, ZNF362, ZNF418,
ZNF420, ZNF442, ZNF512, ZNF512B, ZNF514, ZNF518B, ZNF544, ZNF562, ZNF625, ZNF626, ZNF670, ZNF714, ZNF724, ZNF780A, ZNF805, ZNF850, ZNRF1, ZNRF3, ZSWIM6

Set: GSE94849 7 V 4 PINOMETOSTAT HUMAN
Study: GSE94849
